# SOX17 (DataSet_01_360)

Organism: Homo sapiens
Source: KnockTF
Method: differential expression after knockdown or knockout of a transcription factor or cofactor; direction is not given

Most changed genes, in the source's order (500):
CLEC1B, GABBR2, DRC1, SPINK2, ENTPD3, SPINK5, PPP1R3C, ADTRP, ST6GALNAC1, SLC16A9, SULF1, CST2, NEFM, ABCA4, EVI2A, PTGIR, IL33R, ANGPT1, FREM1, HTR1D, CCL14, PTCRA, FABP4, GLIPR1, CH25H,
PLAAT3, COL4A6, HTRA3, PMCHL1, IL23A, TCIM, CTSG, KLRG1, ZNF702P, SPRY1, FSTL5, FGF13, CCNA1, CCL20, G0S2, LINC00323, PER3P1, FABP3, CFAP161, IL11, SELE, GAREM1, GALNT12, LRRC17, HSD17B2,
CD69, KCNJ12, SNX10, NTSR1, MEDAG, APCDD1L, ZNF114, CD200, FOXS1, CHRNA1, FAP, SEMA3A, TSPAN13, FANK1, HSD11B1, CLMP, TNFRSF9, LAMB3, ACKR3, KIT, CCL2, ELFN2, TNFSF10, QPRT, PKP2,
GUCY1A1, NLRP12, NUPR1, GPC5, ATP8A1, ACRBP, AEBP1, PRSS2, CKB, MSX1, TMEM171, PRINS, MEOX2, ART4, SLAIN1, EDIL3, RGS17, PHEX, IL10RA, EPHB6, FAM131B, PCDHAC2, CD44, MLF1, STON1-GTF2A1L,
SNTB1, NR0B1, GDF6, UACA, A2M, FYCO1, SKAP1, EGFR, FLRT3, TIMP4, MME, TMEM151B, FAM89A, N4BP3, IGFBP7, SLC1A1, IL21R, CIDEA, FOXJ1, ADGRV1, NEDD4L, LINC00520, GPC1, KLK6, GSTM3,
USHBP1, MAP1A, DACT3, IGF1, DLL4, DACT1, PRSS1, SFRP1, GUCY1B1, KAZALD1, CXCL3, SSUH2, MEST, GJA4, CEND1, ARHGAP20, ARHGEF3, PON3, ANXA10, FUT8, GSTM1, PRRX1, AKR1B15, PRSS3, CXCL11,
APLP2, GBP4, KBTBD11, CD86, DKK3, PCDH19, APOBEC3G, STC2, TNFAIP3, EFCAB9, CAPN2, CLDN11, B4GALNT1, LOC645431, RGCC, PTPN22, HPSE, TMCO1, OTX1, RRAD, SEMA3G, PNMA2, SNORD123, CDH6, AKR1B10,
ITM2A, MIGA1, GEM, ITGAX, BHMT2, SERPIND1, LOXL4, C6, FAM124B, BLID, STPG4, LHX6, MALL, PLXDC2, RASGRP3, PTX3, ZNF391, MYOM1, MSMB, TMEM158, RASSF2, UNC5B, BATF3, RGPD1, IRS2,
BEGAIN, P4HA3, ADAMTSL1, VCAM1, RNF149, GPRC5B, EFNB2, STAMBPL1, LRRC4, LOX, PLXNA4, DOCK11, CYP7B1, C1QTNF1, C2CD4A, GPR162, MIP, KLHL3, ANTXR1, RASGRF2, PCDH12, ADGRL2, FAM8A1, TNNI3, ARHGAP27,
PLEKHG1, GPX7, KSR2, NOVA1, SOX17, TMEM163, CCL28, USP54, EGFLAM, ZFP36L1, MN1, ANOS1, ARHGAP6, ZNF41, TMEM267, SNCAIP, LTB, FBXO41, TMTC1, KCNIP3, FLJ22536, PITX2, MAFB, P2RY1, TMEM45A,
KDR, TBC1D2, LYVE1, GFM1, CIMIP4, PDK4, GRPEL2, ABCC3, LINGO2, PDZD2, LOC100131060, ATP6V1D, PLA2R1, GBP5, C2CD4B, GIPC2, ETS2, CACNA2D4, CELA3A, CD34, CCL11, IL1A, IL17RD, SLC25A22, ACKR4,
CD79B, HOXD1, LAYN, RASGEF1A, ST6GALNAC2, TMEM236, STRADB, TMEM233, SUSD5, CDH11, FAM234B, DYNLL2, LYSMD2, SLC4A3, LOC100134229, C1orf54, VWF, CAPN11, LCN15, FXYD6, CALHM4, CXCL2, PRICKLE2, LUM, TFEC,
PIK3R1, RECK, MDK, ARL14, SOCS3, PLPP4, ABI3BP, NFKBIZ, H6PD, C15orf62, SERPINB2, MYEOV, TUB, AXL, LGR4, NOTCH3, ZNF219, ZBTB7C, INHBA, PLCB4, GSTM2, TNFSF15, SLC1A2, LYPD1, TWIST2,
RAB3B, AKAP8L, ADGRG1, HMOX1, RGS16, S1PR3, GFPT2, IL17RB, DYNC1I1, TNFRSF25, ADAMTS9, CELA3B, NEDD9, RETREG1, SOWAHB, HLX, KRT15, PRKCA, DOK5, CYP1B1, POSTN, CD59, SORBS2, MSMP, ARHGAP18,
MGP, PLA2G4C, CMTM2, AOC2, NOSTRIN, LHFPL6, TAT, PRDM1, DMRTA1, SLC2A10, NPNT, FBLN5, DAAM2, ALDH1A1, ADM, TSPAN12, FAM167B, GP6, AREG, NR2F1-AS1, NCKAP5, CGREF1, AFAP1L2, SCG5, ADIRF,
AMN1, NMU, HMGA2, SFN, MIR503HG, DAW1, JPH3, CLDN5, ARID3A, DYNLT5, ITGA1, STON1, DACH1, MRC2, PCDH7, ZNF423, PIK3IP1, AKR1C1, LPCAT2, FAM241B, PDGFRL, GDAP2, GPR183, MMP7, PTPRR,
PDE9A, PPP1R16B, PANX2, COL5A1, ITPKA, PCDHGB7, ABCG1, LOXL1, TMEM182, RPL27A, PTPRS, GNG2, PLAC9, SLC16A2, GADL1, KLF5, LY6K, ARC, SPOCD1, XIRP2, NOG, ATP6V1G3, SPTBN5, TRERF1, GCHFR,
IL1RAPL1, RNF122, BGN, LNX1, ITLN1, RPP38-DT, MMP16, FOXD1, PTGS2, ZNF117, SATB1, TNS1, BIK, WIPI1, P3H2, CFAP96, PRR16, CYBRD1, DRC11, TXNIP, TNNT1, EML1, COBLL1, PRRG1, LOC348751,
GARIN4, RPS20, ANO2, MRPL36, P3H3, NUAK2, FMOD, KBTBD8, ADAMTS4, CACNG7, PHF10, PCSK9, FBN2, LPAR6, SDC4, FIGN, MAGI2, BNC1, EBI3, EIF4E3, SLC7A14, KCNG1, BRI3, TRAF1, MYO7A,
ST8SIA2, LAP3, PRECSIT, PRRT4, TCF15, RARB, LRP11, FAM169A, ASB10, ADAM10, TENT5C, LETM2, TMED8, TRPM1, KIAA1549L, KCNN3, LOC100130015, VIM, CRIPTO, RPL38, HOXB9, TMEM178A, SLC8A1, BASP1, LINC00472
